Organism: Homo sapiens
Source: Enrichr library LINCS L1000 Chem Pert
Set type: genes differentially expressed after treatment with a drug or compound
Resource: https://clue.io/

Up-regulated or higher (80):
HSPA1L, CDK5RAP3, ARPC4, FERMT2, AHCYL2, CD44, ATG3, TAF1D, NTRK2, APOA1, ERBIN, CARD8, BCL2A1, ACAA2, ADCY9, ELK3, CCDC22, OR10J1, NRTN, LPCAT3, HACD3, IL17RC, AFF1, RENBP, ZSCAN18,
ANAPC5, ZSCAN2, RFC5, CLPP, SRCAP, HTT, WFS1, PPP2R5D, NOS2, DNAJC6, IGLL1, KCTD14, CEP135, RETSAT, QKI, OCM2, COCH, NPM1, CD164, ST8SIA3, F3, NPHP4, LMO4, NPY, PIN1P1,
LHFPL6, IL22RA1, BMP3, CADM4, NRSN2, CDC14A, HSPB6, AAGAB, BBIP1, NEU2, ARHGAP26, IGF2R, CCND2, PTGDR, NFIB, ANK2, CYP2R1, TM4SF1, NRF1, HTR1D, SIKE1, CD40, OCRL, RASA1, IL13RA1,
CDH4, ITGA2, BCL6, HNRNPA3, CACNA1A

Down-regulated or lower (117):
- BIRC3 (baculoviral IAP repeat containing 3)
- ADRA1A (adrenoceptor alpha 1A)
- CCDC40 (coiled-coil domain 40 molecular ruler complex subunit)
- SOX11 (SRY-box transcription factor 11)
- ASXL2 (ASXL transcriptional regulator 2)
- NNT (nicotinamide nucleotide transhydrogenase)
- FDFT1 (farnesyl-diphosphate farnesyltransferase 1)
- OXA1L (OXA1L mitochondrial inner membrane insertase)
- HSPH1 (heat shock protein family H (Hsp110) member 1)
- CRTAP (cartilage associated protein)
- APEH (acylaminoacyl-peptide hydrolase)
- MMP1 (matrix metallopeptidase 1)
- ESRRA (estrogen related receptor alpha)
- MELK (maternal embryonic leucine zipper kinase)
- AKR1B1 (aldo-keto reductase family 1 member B)
- ARHGAP32 (Rho GTPase activating protein 32)
- TIMM9 (translocase of inner mitochondrial membrane 9)
- FTCD (formimidoyltransferase cyclodeaminase)
- ARSL (arylsulfatase L)
- OR2W1 (olfactory receptor family 2 subfamily W member 1)
- AUH (AU RNA binding methylglutaconyl-CoA hydratase)
- AP3S2 (adaptor related protein complex 3 subunit sigma 2)
- FOXC2 (forkhead box C2)
- KLHL21 (kelch like family member 21)
- IPO9 (importin 9)
- CTF1 (cardiotrophin 1)
- ITGB3BP (integrin subunit beta 3 binding protein)
- GPHN (gephyrin)
- STAT5B (signal transducer and activator of transcription 5B)
- CA12 (carbonic anhydrase 12)
- PTK2B (protein tyrosine kinase 2 beta)
- CYLD (CYLD lysine 63 deubiquitinase)
- XBP1 (X-box binding protein 1)
- AK2 (adenylate kinase 2)
- SMNDC1 (survival motor neuron domain containing 1)
- ARID5B (AT-rich interaction domain 5B)
- PSMD2 (proteasome 26S subunit ubiquitin receptor, non-ATPase 2)
- PLXNA1 (plexin A1)
- AMACR (alpha-methylacyl-CoA racemase)
- HCG4B (HLA complex group 4B)
- AUP1 (AUP1 lipid droplet regulating VLDL assembly factor)
- CD86 (CD86 molecule)
- CHIC2 (cysteine rich hydrophobic domain 2)
- EBAG9 (estrogen receptor binding site associated antigen 9)
- CCHCR1 (coiled-coil alpha-helical rod protein 1)
- TMCO1 (transmembrane and coiled-coil domains 1)
- AHNAK (AHNAK nucleoprotein)
- HBB (hemoglobin subunit beta)
- PAPPA2 (pappalysin 2)
- AMDHD2 (amidohydrolase domain containing 2)
- RFPL2 (ret finger protein like 2)
- EML3 (EMAP like 3)
- NALF2 (NALCN channel auxiliary factor 2)
- DHX34 (DExH-box helicase 34)
- HLF (HLF transcription factor, PAR bZIP family member)
- CCND3 (cyclin D3)
- HNRNPH2 (heterogeneous nuclear ribonucleoprotein H2)
- TMEM109 (transmembrane protein 109)
- BRD4 (bromodomain containing 4)
- BBS4 (Bardet-Biedl syndrome 4)
- FAM149B1 (family with sequence similarity 149 member B1)
- TUBB6 (tubulin beta 6 class V)
- CRYGC (crystallin gamma C)
- HEBP1 (heme binding protein 1)
- DPP6 (dipeptidyl peptidase like 6)
- DNASE1L1 (deoxyribonuclease 1 like 1)
- NRG1 (neuregulin 1)
- BHLHE40 (basic helix-loop-helix family member e40)
- ARHGAP28 (Rho GTPase activating protein 28)
- ANXA11 (annexin A11)
- HLTF (helicase like transcription factor)
- CREBL2 (cAMP responsive element binding protein like 2)
- ARID4B (AT-rich interaction domain 4B)
- PHGDH (phosphoglycerate dehydrogenase)
- ARHGAP25 (Rho GTPase activating protein 25)
- SESN1 (sestrin 1)
- ASPH (aspartate beta-hydroxylase)
- NUSAP1 (nucleolar and spindle associated protein 1)
- PLEKHH3 (pleckstrin homology, MyTH4 and FERM domain containing H3)
- CYP4F11 (cytochrome P450 family 4 subfamily F member 11)
- CD8A (CD8 subunit alpha)
- HROB (homologous recombination factor with OB-fold)
- AURKA (aurora kinase A)
- NOSIP (nitric oxide synthase interacting protein)
- LHX1 (LIM homeobox 1)
- DSG2 (desmoglein 2)
- C2CD2 (C2 calcium dependent domain containing 2)
- JADE2 (jade family PHD finger 2)
- GTF2E2 (general transcription factor IIE subunit 2)
- IL16 (interleukin 16)
- AQP1 (aquaporin 1 (Colton blood group))
- CARMIL1 (capping protein regulator and myosin 1 linker 1)
- EPO (erythropoietin)
- CORO1A (coronin 1A)
- HDGFL3 (HDGF like 3)
- ACO2 (aconitase 2)
- SH3BP5 (SH3 domain binding protein 5)
- CNPPD1 (cyclin Pas1/PHO80 domain containing 1)
- SMYD3 (SET and MYND domain containing 3)
- AKAP13 (A-kinase anchoring protein 13)
- HFE (homeostatic iron regulator)
- CLN5 (CLN5 lysosomal BMP synthase)
- PLSCR2 (phospholipid scramblase 2)
- ATP2B2 (ATPase plasma membrane Ca2+ transporting 2)
- NPC1 (NPC intracellular cholesterol transporter 1)
- CENPC (centromere protein C)
- PCNA (proliferating cell nuclear antigen)
- JMJD6 (jumonji domain containing 6, arginine demethylase and lysine hydroxylase)
- SLC29A1 (solute carrier family 29 member 1 (Augustine blood group))
- FFAR3 (free fatty acid receptor 3)
- DNAI2 (dynein axonemal intermediate chain 2)
- ARHGAP33 (Rho GTPase activating protein 33)
- PNMA2 (PNMA family member 2)
- CAPZA2 (capping actin protein of muscle Z-line subunit alpha 2)
- CASP3 (caspase 3)
- USP14 (ubiquitin specific peptidase 14)
- ARPC2 (actin related protein 2/3 complex subunit 2)

Gene list: CPC013 A549 6H-hy-11009-10.0
